NEK2 knockdown 96h A549
Homo sapiens, Enrichr library L1000 Kinase and GPCR Perturbations

Set type: genes differentially expressed after knockdown, knockout, mutation or overexpression of the named gene
Resource: https://clue.io/

Up-regulated or higher (300):
ACOXL, ADAM20, ADAMTSL2, ADRA1A, ADRB2, AFF1, ANAPC13, AOC2, AP3S2, ARHGEF12, ARHGEF15, ARR3, ASIC3, ASMT, ATF6B, ATXN3, AVPR1A, BBC3, BCAT2, BCL2, C13ORF41, C14orf93, C8orf44, CABP5, CACNA1A,
CACNA1C, CACNA1F, CACNA1G, CACNA2D1, CADPS, CALCOCO1, CCDC40, CCDC71, CCL16, CDC27, CDKL5, CFAP410, CFAP74, CHD9, CHRND, CHRNE, CLASP1, CLOCK, CMKLR1, CNOT9, CNTN6, COBLL1, COL19A1, CPLANE1, CRTC1,
CRX, CST8, CTAGE1, CTIF, CYP3A4, DAB1, DAGLA, DBF4B, DCAF1, DCAF4, DCAF7, DCAKD, DHX57, DIDO1, DLG4, DPY19L1P1, DRICH1, DTNB, EEF1G, ELP6, EMC2, ERC1, EVI5, EXOC2, EZH1,
FAM110D, FAM66D, FASTKD2, FAXDC2, FETUB, FGF21, FHL5, FLJ11710, FOXD3, GABRA4, GABRG3, GNAT1, GNAT2, GNAT3, GOLGB1, GOSR2, GPATCH2L, GPR12, GPR32, GPX5, GRIK1, GRIK4, GRIP1, GRM5, GRM8,
GTF3C2, H2BC15, HADHB, HERC2P3, HERC3, HEXA-AS1, HEYL, HIGD1B, HMX1, HTR1A, HYAL4, HYDIN, IFNA6, IKZF2, IL17A, IL4, IL5RA, ITPK1, KCNA4, KCNB1, KCNH4, KCNIP2, KIAA0408, KIR3DX1, KLF8,
KLHL29, KRT19P2, KRTAP1-3, KRTAP5-9, LATS1, LGI2, LHCGR, LOC100129648, LOC100130741, LOC100506162, LOC729164, LOC730227, LOC92249, LOXL1, MAGIX, MAML3, MAN2C1, MAPK4, MARCHF2, MASP2, MBL1P, MECP2, MMP24, MMUT, MRE11,
MSH3, MTMR1, MTSS2, MYCT1, MYL7, MYT1, MZF1, N4BP2L1, N4BP2L2-IT2, NCLN, NCOA2, NEU2, NGF, NHLH2, NIPBL, NOX3, NPHP1, NPHS1, NPVF, NR2C1, NR4A1, NRF1, NUDT2, OR2H2, OR2J2,
OR7C1, PAPOLG, PATJ, PBOV1, PBX2, PCDH1, PDZD7, PEX11A, PEX5, PHLDB1, PIGF, PIK3R4, POU3F3, POU6F1, PPIA, PPP2R5B, PPP4R4, PRAMEF11, PRAMEF12, PRDM16, PRDM8, PRMT8, PRO2964, PRX, PSG11,
PSME3, PSORS1C2, PTMS, PTPRS, PVT1, QTMAN, RABL3, RAMP2, RARB, RARS2, RAX, RBM19, RDH8, REPS1, RFX3, RGS11, RHO, RNF5, RPA4, RPL7, RPL8, RPS10, RPS20, RPS27, RPS28,
RPS6, RRAGB, RUNX2, S100A5, SAYSD1, SCLY, SCN10A, SERGEF, SERPINA10, SEZ6L, SLC24A1, SLC4A5, SLC66A3, SLC67A2, SMYD5, SNX29, SOAT2, SOX15, SP2, SPTBN4, SRPK3, SUGP2, SUPT7L, SYCE1L, SYT12,
SYT2, TACR1, TAL1, TARDBP, TAS2R14, TAS2R9, TBC1D1, TBC1D30, TECTA, TEX261, THRA, TMEM8B, TMEM97, TMLHE, TNKS, TNR, TRAV8-3, TRIM10, TRIM29, UBE2D4, UBOX5, UBR2, UPK3A, USP24, VENTXP1,
VPS13B, VPS41, VPS50, WDTC1, WNK1, WNT8B, ZBTB33, ZBTB40, ZBTB7A, ZFHX3, ZHX3, ZIC4, ZNF133, ZNF142, ZNF224, ZNF235, ZNF337, ZNF343, ZNF471, ZNF609, ZNF613, ZNF614, ZNF75D, ZNF79, ZNF813

Down-regulated or lower (300):
IDI2-AS1, XPO6, PPP2R5A, FBXO24, WDR76, GABRA1, ZBTB7C, PRKAA2, ALLC, BTBD7, ARHGEF17, SUV39H2, HTR1D, BEGAIN, RRP8, FBXO21, BCAP29, RBM48, SAFB2, UBN1, DLGAP2, CCDC134, RAB40AL, HOXD11, SPPL2B,
HLCS, FSHR, POFUT2, DGCR5, H2BC11, THAP3, PRUNE1, GPR63, ABL2, ZNF764, DNAAF2, CACNA1E, KLHL11, CCDC86, TMC7, BMP15, USP22, IL12RB1, OPN1SW, FBXO40, WDR62, IGHG1, H4C2, RPL32, PTPRR,
DPF3, HOXA10, PGRMC1, HCG26, ADAM2, BAZ1B, ATG5, H3C6, SOX14, ARHGEF16, CCT8L2, UBE2A, ACR, RER1, FAM90A1, KLHL7, RS1, NCAPH2, JAK3, HNRNPU, TLX2, MSI1, DHX38, JMJD6, PAQR4,
TSSC4, MC1R, MAL, RNF208, GK2, CRHBP, HTR1E, CABP1, GLUD2, PLOD3, CATSPERG, SIPA1L3, PCDHGC3, FAM163A, CAMK4, CHAT, WDR55, MED8, WSB1, PHF24, PES1, RHBDD3, SLC6A2, AVP, LOC100093698,
MOCS3, ASPHD1, P2RY1, CHRNA2, ADAM3A, CTDP1, KLK15, DOC2A, S100A4, ANP32CP, TMEM143, MOGAT2, FOXE3, H1-3, VENTX, CPN1, CTAGE11P, SCN2B, HTR4, AKAP3, TSKS, S100A6, MCHR1, SLC52A2, H2AC14,
CYLC1, MCM3AP, ARK2N, ING1, PIK3R5, PARD6A, TSC22D2, NEURL1, PLCB2, ABI2, SIGLEC5, ELOA2, KLHL22, SLC34A1, CBL, ARHGDIG, SYN2, CEP250, TRPC7, PSMD9, THAP11, EIF5A2, MADD, EFNA2, LILRA6,
ERC2, CHD5, LINC01587, ALOX12P2, MCMBP, FRMD1, KREMEN2, CTSL, ALOX12B, FOXL1, CCIN, MORC2, CYP2A7P1, B4GALNT1, GAD2, CIITA, LRRC3, TBC1D29P, MLL4, ATP6V1D, HNF4A, SLC5A2, IGKV1D-8, LILRB3, H2BC17,
SLC25A17, RPL21, RNF31, SBNO1, RBMXL2, NXF1, XRCC3, H2AC13, FCGR1A, KCNB2, DOC2B, ACTL7A, GRIN2B, EHBP1L1, ZNF276, GABPA, MTF1, MAS1, SP1, SAP30, LILRP2, GRIK3, PDPK1, PIWIL1, P2RY4,
CANT1, GP6, ADAM19, H2AC4, PLA2G3, CATSPERB, DONSON, CCDC87, MAPK1, CAMK2A, BMP2K, HTR2A, OSGIN2, SPATA1, ZNF335, OGFR, UBE2D1, CDK2, OPRL1, DELEC1, GPR37, SCCPDH, DGCR6L, KMT5A, LMF2,
NTSR1, SLC19A4P, NXPH4, CCDC144A, LARP4B, BLZF1, KCNK13, ESRRB, ZNF446, SNX29P2, ZNF174, CD101, MC5R, IRS4, TNFRSF8, RGS6, PLD1, SNCB, CD2BP2, RPS24, TULP2, AIP, NCKIPSD, COQ7, PDHA2,
H2AC16, ZNF221, CRYGA, GBF1, ESS2, FOXB1, NDUFAB1, RBM12B-AS1, OR6A2, MARCHF5, INE1, ZNF280A, DOT1L, MYEF2, IL1RAPL2, PIGO, ZBP1, RRP1, RPGRIP1, EDRF1, MASP1, PMCHL1, NPY2R, CEACAM21, XYLB,
WNT6, CCHCR1, PRKCE, IFRD1, ATP8B3, MAX, POLL, SOCS6, AHCTF1, MLNR, JPH3, ARF6, SLC1A4, OR10H2, TOP3A, EDC4, MKRN7P, KRT83, BFSP2, VHL, PLSCR1, BRME1, TTC22, MAT2A, YY1AP1
